# Loperamide (hydrochloride)_HepG2/C3A

Organism: Homo sapiens
Source: Harmonizome dataset Tahoe Therapeutics Tahoe 100M Perturbation Atlas
Set type: drug perturbation
Association: gene-drug perturbation associations by differential expression of gene following drug perturbation
Measurement: gene expression by RNA-seq

Loperamide (hydrochloride) perturbation in HepG2/C3A cell line (Tahoe Therapeutics)

Increased expression (100):
ERRFI1, SERPINA1, SERPINE1, MT2A, HSP90AB1, TF, ENO1, HSP90B1, APOB, ELL2, PLOD2, RPS6, CCL20, AFDN, DDIT4, RPS8, HSPD1, RPL11, DSPP, EIF3A, RPS12, RPL37A, HSP90AA1, TIMP1, RPL23,
BNIP3, FTL, TRIM26, IGFBP1, SPTBN1, NPM1, FBF1, FNDC3B, PRRC2C, ACSL4, RPLP1, GOLGA4, CPE, GPC3, RALGAPA2, KDM3A, ERO1A, NAP1L1, KIF5B, APOE, KTN1, CANX, PTMA, TPT1, MDM2,
PTTG1IP, RPLP0, RPS19, ZNF292, SPAG9, FHIP1A, RPS3, BHLHE40, RPL35A, RPS27A, SOS1, SCD, PHF3, INSIG2, GDF15, TNFAIP3, SET, TOP1, LDHA, HSPA5, P4HA1, RLF, RPL10A, SCAF11, APOA1,
APLP2, DHRS2, HNRNPU, HNRNPR, OGA, HIF1A, RPL5, WDR45B, RACK1, RBM25, DSCAM, RPL26, RPL12, SDC4, RPLP2, PDIA3, RPL31, CAMTA1, MAN1A1, RAB1A, RB1CC1, EGLN1, HELZ, MAP3K2, MATR3

Decreased expression (100):
IGF2 C3 AKAP12 EHBP1 FN1 GPC6 SLC38A2 FRMD5 GMDS MAML2 ATXN1 NPAS2 ITGAV HMGA1 EGR1 STAT1 RNF213 DNAH17 DCBLD2 MAGI2 ASPH VCL ZBTB20 SCN9A RIGI
SOX5 PITPNC1 ATP10A LMCD1 DST FARP1 SERPINA3 PRKCA SNTB1 SEPTIN9 DLC1 NHSL1 PTPRK FOXP1 ANKRD1 RUNX1 FAT1 SRGAP1 TM4SF1 MX2 CMIP UBASH3B LIMS1 TNS3 SUPT3H
EIF2AK2 CNKSR3 COL27A1 ZNF644 LPP APOA2 ABTB3 TXNRD1 PNPT1 PTCHD4 NABP1 LAP3 PLSCR1 TMEM123 GAPDH AHNAK ACTG1 ITGA1 FUS INTS6 GLIS3 ZHX2 RASGRF2 DNAH5 HSPG2
FLNA DISC1 FAM107B SLC6A8 NINL RASAL2 GRB10 TRIO ZNFX1 RAD51B OSBPL10 CUX1 FKTN PHLDA1 CYB5R3 FERMT1 SLC20A2 EPC2 LPCAT1 EXOC4 HDAC4 SMAD3 SP100 KYNU PARP14
